Bimatoprost_NCI-H1573
Homo sapiens, Harmonizome dataset Tahoe Therapeutics Tahoe 100M Perturbation Atlas

Bimatoprost perturbation in NCI-H1573 cell line (Tahoe Therapeutics)

Set type: drug perturbation
Association: gene-drug perturbation associations by differential expression of gene following drug perturbation
Measurement: gene expression by RNA-seq

Increased expression (100):
PDE4D, THSD4, LMO7, GRAMD1B, AKAP13, SLTM, PM20D1, INTS6, SIPA1L1, MCL1, PITPNC1, SMYD3, SCEL, PDLIM5, MT2A, MYOF, IRS2, ELL2, IMMP2L, DOCK5, BCAR3, HIVEP2, SHANK2, MACF1, MCTP1,
ABL2, PHLDB2, TBC1D8, VCL, NEDD4L, SLC26A2, S100P, FNDC3A, HSP90AA1, ATP1A4, MAML3, PTK2, TOP1, FNDC3B, NFKB1, ZSWIM6, ANXA1, TES, ATF6, SUMF1, MAP4K4, NSUN6, TANC2, LRBA, GBE1,
ARIH1, TNFAIP8, HNRNPA2B1, SEMA3C, SAMD4A, LRP12, HOMER1, CEMIP, RAD51B, EXT1, CD55, CAV1, ERRFI1, ZNF638, CMIP, EFNA5, MAP2K1, NABP1, MBNL1, PPP6R3, MTHFD2L, GPHN, ATP11A, JMJD1C, TEAD1,
PABPC1, DSCAM, FAF1, HMGA2, DST, SRGAP1, DNER, RIMS2, PUM2, VPS13B, DSPP, ESYT2, CTBP2, SLC7A11, CRIM1, MSN, PACSIN2, FOXP1, EPAS1, TRAPPC9, VMP1, WWOX, UBE2E2, FAT1, HSPA8

Decreased expression (100):
- ERO1A (endoplasmic reticulum oxidoreductase 1 alpha)
- GAPDH (glyceraldehyde-3-phosphate dehydrogenase)
- TXNRD1 (thioredoxin reductase 1)
- TMSB10 (thymosin beta 10)
- PKM (pyruvate kinase M1/2)
- FTH1 (ferritin heavy chain 1)
- ASPH (aspartate beta-hydroxylase)
- PHLDA1 (pleckstrin homology like domain family A member 1)
- NDRG1 (N-myc downstream regulated 1)
- AKR1C1 (aldo-keto reductase family 1 member C1)
- CES1 (carboxylesterase 1)
- HDLBP (high density lipoprotein binding protein)
- IGFBP3 (insulin like growth factor binding protein 3)
- PTGS2 (prostaglandin-endoperoxide synthase 2)
- ACTG1 (actin gamma 1)
- KRT18 (keratin 18)
- FTL (ferritin light chain)
- H1-0 (H1.0 linker histone)
- S100A10 (S100 calcium binding protein A10)
- TMEM165 (transmembrane protein 165)
- LAMC2 (laminin subunit gamma 2)
- IGFBP5 (insulin like growth factor binding protein 5)
- SEMA4B (semaphorin 4B)
- PATJ (PATJ crumbs cell polarity complex component)
- ZMYND8 (zinc finger MYND-type containing 8)
- EGR1 (early growth response 1)
- GCLC (glutamate-cysteine ligase catalytic subunit)
- CAMTA1 (calmodulin binding transcription activator 1)
- RAB1A (RAB1A, member RAS oncogene family)
- RAB27B (RAB27B, member RAS oncogene family)
- HSPA5 (heat shock protein family A (Hsp70) member 5)
- SEC61G (SEC61 translocon subunit gamma)
- RPL34 (ribosomal protein L34)
- OSMR (oncostatin M receptor)
- LOC112694756 (uncharaterized LOC112694756)
- CDCP1 (CUB domain containing protein 1)
- AGR2 (anterior gradient 2, protein disulphide isomerase family member)
- SCD (stearoyl-CoA desaturase)
- RPL35A (ribosomal protein L35a)
- GPRC5A (G protein-coupled receptor class C group 5 member A)
- ANKRD10 (ankyrin repeat domain 10)
- ABLIM1 (actin binding LIM protein 1)
- CST3 (cystatin C)
- LRP1B (LDL receptor related protein 1B)
- DDX17 (DEAD-box helicase 17)
- KRT8 (keratin 8)
- MYL12A (myosin light chain 12A)
- CEACAM5 (CEA cell adhesion molecule 5)
- ATP1B1 (ATPase Na+/K+ transporting subunit beta 1)
- ARPC2 (actin related protein 2/3 complex subunit 2)
- TMEM45B (transmembrane protein 45B)
- P4HB (prolyl 4-hydroxylase subunit beta)
- KRT7 (keratin 7)
- KMT2A (lysine methyltransferase 2A)
- BMP7 (bone morphogenetic protein 7)
- LAMB3 (laminin subunit beta 3)
- HLA-B (major histocompatibility complex, class I, B)
- NGLY1 (N-glycanase 1)
- TPT1 (tumor protein, translationally-controlled 1)
- VOPP1 (VOPP1 WW domain binding protein)
- RPS8 (ribosomal protein S8)
- BTG1 (BTG anti-proliferation factor 1)
- IFI6 (interferon alpha inducible protein 6)
- RPS25 (ribosomal protein S25)
- S100A9 (S100 calcium binding protein A9)
- PPIB (peptidylprolyl isomerase B)
- EIF1 (eukaryotic translation initiation factor 1)
- SLC38A1 (solute carrier family 38 member 1)
- EYA2 (EYA transcriptional coactivator and phosphatase 2)
- CPE (carboxypeptidase E)
- ASH1L (ASH1 like histone lysine methyltransferase)
- YWHAZ (tyrosine 3-monooxygenase/tryptophan 5-monooxygenase activation protein zeta)
- MARF1 (meiosis regulator and mRNA stability factor 1)
- GNPDA1 (glucosamine-6-phosphate deaminase 1)
- HMGA1 (high mobility group AT-hook 1)
- RBPJ (recombination signal binding protein for immunoglobulin kappa J region)
- RPLP1 (ribosomal protein lateral stalk subunit P1)
- TKT (transketolase)
- STAT1 (signal transducer and activator of transcription 1)
- S100A6 (S100 calcium binding protein A6)
- RPS24 (ribosomal protein S24)
- CYP24A1 (cytochrome P450 family 24 subfamily A member 1)
- TPTEP2-CSNK1E (TPTEP2-CSNK1E readthrough)
- PTMA (prothymosin alpha)
- RPL19 (ribosomal protein L19)
- LMAN1 (lectin, mannose binding 1)
- ADGRF1 (adhesion G protein-coupled receptor F1)
- ANKRD12 (ankyrin repeat domain 12)
- NDE1 (nudE neurodevelopment protein 1)
- ARL5B (ARF like GTPase 5B)
- GM2A (ganglioside GM2 activator)
- GNAS (GNAS complex locus)
- RIN2 (Ras and Rab interactor 2)
- KRT19 (keratin 19)
- S100A11 (S100 calcium binding protein A11)
- WDR45B (WD repeat domain 45B)
- RSF1 (remodeling and spacing factor 1)
- PPP2R2A (protein phosphatase 2 regulatory subunit Balpha)
- ZBTB20 (zinc finger and BTB domain containing 20)
- FGD6 (FYVE, RhoGEF and PH domain containing 6)
